Organism: Homo sapiens
Source: Harmonizome dataset Carcinogenome Chemical Perturbation Carcinogenicity Signatures
Set type: small molecule perturbation
Association: gene-small molecule perturbation associations by differential expression of gene following small molecule perturbation
Measurement: gene expression by L1000 assay

Increased expression (220):
PTGS2, TICAM1, TP53BP2, LRP10, MINDY1, MYBL2, HERC6, HMOX1, ST6GALNAC2, KCNK1, CHIC2, RELB, GLRX, LAGE3, CNRIP1, STAP2, ALAS1, TNIP1, FHL2, OXSR1, ATP6V0B, MVP, SKIC2, VAT1, MX1,
STXBP1, SLC2A6, SAMD9, IFIT1, LSR, DUSP14, PDLIM1, CASP7, IFIT3, SLC35A3, ABHD4, ISG15, TIMP2, CDPF1, IRF9, SLC35B1, IRF7, PLOD3, TUFT1, RSAD2, WIF1, CLDN4, CEMIP2, TMEM50A, CCND3,
RAB8A, CD55, ATF3, RIGI, AGR2, IFI27, SLC44A4, UBE2L6, TPD52L2, DDA1, IFI35, HLA-G, HLA-B, CANT1, PARP12, TIMM22, SLC10A3, GNA15, IFI6, TUBB6, TMBIM1, MLLT11, SLC37A1, POLD4, MCOLN1,
PSMD2, ARHGEF2, DNAJB2, ZMPSTE24, EDN1, CCNE2, GMEB2, PTPN1, PERP, KIF5C, TCIRG1, IFIT2, SLC25A4, MISP, HLA-F, KRT16, CLDN7, HSD17B14, FAM50A, PMP22, MAPK3, SOX4, OASL, PRSS22, PLCB3,
ITPRID2, WIPI1, DDX60, OAS3, UBE2A, JOSD1, GDI1, MTCH1, IGFBP3, NBEAL2, TAX1BP3, HERC5, TOR1AIP2, IRF6, SPRR2B, CEACAM6, RAP1GAP, CORO1A, CDK7, PRR13, HAT1, NOP10, MUC13, INPPL1, CTSV,
SERPINE1, TCEA2, ANXA11, MAPK7, KLF4, BIN3, SIPA1, LOC127933115, CXCL2, ARHGEF5, JUND, SNF8, MFAP2, OAS1, IFT25, HMGXB4, MICB, MGRN1, RGS2, ISG20, POLR1A, TRIM21, PI3, IFITM1, ZFP36,
KIF13B, RAB11FIP1, SFI1, ATP6AP1, EPHA2, P4HA2, NDEL1, MEA1, CXCL8, TBC1D10C, HLA-C, TNFAIP3, NDRG4, PAFAH1B3, ABCA7, RAP1B, ARHGEF18, LGALS9C, IL22RA1, OAS2, TMEM41B, BMP4, ARAP1, IL36G, GID8,
IL32, MAP7D1, MYH9, SLC8B1, TM9SF2, ARMCX3, IKBKE, KRT8, UPP1, CYTH2, NFATC2IP, CYB5R1, ICAM1, MAP1LC3B, OCLN, PLAUR, TMEM59, ARHGAP17, MUC1, IER3, NECAP2, TNFRSF25, XAF1, DHRS7, ATG2A,
DHX40, CEACAM5, ADRB2, F3, BCL7C, ARPC1A, FMR1, RTN3, GMIP, IL1A, BMP2, STX4, MAP7, ADRM1, IFI44, PLK3, CRABP2, SUSD6, OPTN, ZC3H12A

Decreased expression (342):
KIF20A PSRC1 NLRP4 CCNB2 ANKRD10 UBE2C TSEN2 CDC20 TOP2A HMMR PLK1 TIMM9 ASCC3 PCCB BIRC5 AURKA MSRA FAH CCNB1 CENPA GALE CLPX DEPDC1 SLC5A6 C1QBP
HOXA5 DNM1L B4GAT1 BLMH DET1 ASPM RXYLT1 HEATR1 CETN3 DDIT4 DLGAP5 RUVBL1 PARPBP INTS14 CASK LBR KIAA0586 PGM1 CCNA2 YME1L1 MYC KIF4A KIF18A TCTN1 PHKB
COG2 CDCA3 EBNA1BP2 NEK2 FAM216A UGGT2 CDC25C KIF23 NCAPD2 TXNRD3 DDX50 SLC27A5 KIF14 NOP16 CEP83 TRAP1 MEMO1 CDKN3 PIMREG TRMT13 TFB1M ZNF280D IARS2 RSU1 COPZ1
DCTD BZW2 YARS2 RHOT1 PRR7 HADHB CKAP2 CYCS PDSS1 MTIF2 SLC35F2 HSD17B11 NHP2 NIPSNAP1 OXSM MRPL3 COQ3 GPHN GCLC ZSCAN5A NEIL3 NUDT6 GFUS DPH5 PUS1
TSC22D3 INTS13 BUB1B AIFM1 MKKS ZNF354A DPH2 DDX1 CADPS2 WDR12 NFYB AAAS ENTR1 CSTF3 GCSH NUP37 HSPD1 KIFBP GPSM2 SETDB1 ABCE1 ZNF32 TRIM27 RDH14 DIPK1A
CENPF MPHOSPH6 CCL13 METTL8 PRC1 EPHB2 RACGAP1 MMS19 MPHOSPH9 ALG3 RNF146 KIF15 NUDT9 PPA2 LDAH HMG20A ROS1 TSKU CDC23 UNC50 VWA8 DNAJC15 ARHGAP11A CAMKMT RRS1
DARS2 HEATR3 ETFA NIPSNAP2 RPGRIP1L REV1 SGPP1 ECHDC3 MCCC1 ANAPC1 DNM1 ACOX2 POLR3B MRPL19 DPP8 WASHC3 GATB CHRDL1 CARS2 COASY SPA17 LIAS EIF2D PMS1 ACSM3
HOXA4 TMT1A FARS2 TUBGCP5 PSPC1 TTK NUDT13 CGREF1 BACE2 DHODH ZZZ3 ATP5F1C SCARB1 GIN1 MRPL58 GPD1L DFFB ACOD1 PIGN SUMF2 BUB1 TROAP PYCR1 CDCA8 MLYCD
CD320 ATP5PB ZMYM3 NDUFA10 TRAPPC12 CDC16 PCBD1 MRPS18B HSD17B1 SELENOF G6PC3 PUM2 PTPN14 PRMT3 HSF2BP MECR RACK1 CHD9 CEP63 HADH LRPPRC RIOX2 NUBPL PARK7 TMA16
COMMD10 SPDL1 RABEPK BCHE PXMP4 TKT SLC17A1 RPS5 CEP55 TMEM131L NUDT11 CCT6B TCTN3 GDI2 AIMP2 ACP6 RSL1D1 SUCLG2 PIGV TMEM39B GGT5 APEX1 ISOC2 HLA-DRB4 OXLD1
OSGEPL1 FBXO5 EIPR1 PRKAG1 MCTP2 GNPDA1 TOP2B DPYD ARGLU1 HPR FAN1 NBAS DECR1 RAN MAP3K4 PEX12 RPL4 CDK4 TMEM168 KYAT3 RAD50 RMND1 NPM3 FJX1 FXN
C5 TRAPPC11 HSD17B10 ZBTB11 KRCC1 MRPS35 CLEC10A XPOT FTO MRPS33 NOP14 ZNF324B TSPYL5 TRMT61B NDUFAF4 RNGTT MAP2K5 UFSP2 PDCD2 BORA ACO1 DPM3 PPA1 RBL2 CHD1L
ERCC6L SMYD5 CLPB ARB2A PCTP NUP42 GALNT11 BCKDHB SMARCD2 ANO10 LOC128966622 PSMG1 HEMK2 SARS2 ENPP2 PTTG1 HMGN4 TASOR CCDC102B NEDD4 APOLD1 LETMD1 HJURP HMGCL PALS2
ZKSCAN2 ALDH7A1 LOC124907782 ACY1 ZNF22 RPUSD2 THADA KPNA2 ATRAID RNF167 ZNF74 CDK20 UQCC1 PDF GTF2F2 SNRPE ZNF16

Gene set: CRCGN016_MCF10A.TP53.M_24H:B22
chlorambucil 99.58 um perturbation at 24 h in MCF10A.TP53.M (Carcinogenome)
